Organism: Homo sapiens
Source: Enrichr library LINCS L1000 Chem Pert
Set type: genes differentially expressed after treatment with a drug or compound
Resource: https://clue.io/

Up-regulated or higher (9):
ABCC5 ARHGAP19 IDUA IMPG1 LSM14A MVB12B TCF20 VIPAS39 ZNF862

Down-regulated or lower (15):
ADSS2, AKAP17A, API5, ATG9A, BCAP29, CASP2, CD7, CREB3L1, DEPDC5, DLEC1, LSR, OXA1L, PGRMC1, TIMELESS, ZNF586

Gene list: CPC019 MCF7 24H-BRD-K57200229-10.0
